Gene list: BRD-K11804865
Species: Homo sapiens
Database: Harmonizome dataset LINCS L1000 CMAP Chemical Perturbation Consensus Signatures
Set type: small molecule perturbation
Association: gene-small molecule associations by differential expression of gene following small molecule perturbation
Measurement: gene expression by L1000 assay

Increased expression (287):
LAMA3, MAPK13, TBXA2R, CCL2, TRH, SHB, TAAR5, DENND2D, SLC2A1, IL3RA, PKD1L1-AS1, AIPL1, C7, MFAP4, OR3A2, DDX52, KCNK10, AGER, PJA1, FILIP1L, MAP1LC3C, SLC6A11, ANKRD53, TNFSF14, EBF2,
IL36RN, DRAM1, EFNB1, EPCAM, SH3PXD2A, PNMT, ZBTB44, DUSP14, SERPINB13, PDE6G, TPH1, CYP2W1, TBX4, WNT11, SFTPD, CHD2, LRRC36, PLCXD1, SFTPA2, OPA3, PHAF1, BPNT1, SLPI, TUBA3D, HEG1,
CH25H, LAMA2, F2RL3, KCNK3, MROH7, SEMA6B, ACSL5, SEMA3G, REM1, DOK4, TUBA8, ZNF132, DSPP, DAD1, PSMD7, ALOXE3, EIF5, PIWIL2, PLA2G1B, TH, CASS4, AKIRIN1, EPO, BDKRB1, TRPC2,
MPDU1, PTK7, KRT9, GATC, GML, CSF3, GCNT4, STAT3, PCYOX1, RNF24, KRT12, CYP17A1, GJA8, EXD3, ZBED2, ITPKC, STXBP2, POLH, ADH1B, PKLR, THBS1, TTPAL, GPR4, CELP, INO80D,
CLN8, OTUB2, GP2, TMC7, ZNF536, DBH, IL36G, RARRES2, ECH1, MUC1, AOC3, LAMC2, CARTPT, FABP3, MATN1, MYDGF, PIH1D1, AQP8, TNS1, EVA1B, SRSF4, SLC17A9, ARTN, FGF20, GP5,
ALS2CL, FGF3, TEX13B, OGFOD1, RBPJL, ADAMTSL2, ADRA2C, CDCA4, PEAK1, CCR8, DEFB4A, LGALS3BP, FAAP24, SSR4, POU3F4, MS4A12, GDF10, PSMC3, ANK1, PPP1R12B, ADIRF, SLC34A2, NOVA2, ARHGEF15, NOD2,
MMP26, TMEM165, PCBD1, SFPQ, SLC18A1, ALDH1A3, FRMD1, CCNJL, TGM1, CYP26B1, CRYBA4, NGF, AKT1, OLAH, SYNE3, DMC1, HNF1B, PSMD11, CFAP70, EIF2B3, PHACTR4, FOXP3, KCTD17, CXCR4, TBC1D2B,
MTERF3, UNC5B, INHBC, SLC16A8, DIRAS3, SFTPC, DDOST, KRT3, TRMT61A, PLS1, NEUROG3, C1orf56, OR10H1, KIF1C, PLLP, RPS6KA1, ST7L, EXOSC7, SNCG, DHCR24, AAAS, INSL5, SNAI1, ADAM17, CD248,
JPT1, ACIN1, PAPPA, STAP2, TNR, NYX, SDHB, CCDC28B, ELP3, TCIM, PPP2R2B, SLC28A1, FERMT1, GRM4, CSPG4, SFTPB, SDF2, SMCP, C6orf15, VGLL3, PCDHGB6, TMSB4Y, STON1, BICDL1, CMA1,
ABCA3, BATF3, ABCA8, PTDSS1, PTGIR, ANOS1, DOCK5, MSI1, KCNK2, DKK1, SLC1A5, ALPP, PRRG3, HUNK, RARG, HRH2, USP14, CNR2, AQP5, SERPINE1, FLT3, GDAP2, PHC3, LRRC32, EFNA2,
CTTN, ALDH18A1, CYB5B, SCNN1A, POM121L2, UBTD1, HNRNPAB, RNF125, TEX13A, KMT5A, LRRC42, FBXO22, OVOL1, ITGA9, SLC9A7, LDLR, KLHL28, SPAG7, KCNF1, OR1E1, OR2H1, PAFAH1B3, ZNF493, SLIT2, MBTD1,
PIGC, VSTM4, F2RL2, FCN3, SLC19A3, CYP21A2, EIF2B2, SLC67A1-AS, SVEP1, MFAP2, SFRP5, CPB1

Decreased expression (220):
DCT, PMEL, CPVL, NAXD, HSP90B2P, APBA2, WRN, CD14, ITGB5, RPS4X, TBC1D1, FAM184A, SLC7A7, CAPN10, PDS5B, UBL3, SV2B, STK25, CREB1, SDCBP, MAFB, ZBED4, ERCC6L, PEX1, THUMPD1,
DCLK1, ACTR3B, PIK3C2G, KATNIP, TBC1D12, NSUN5, SYNE1, ERBB4, SLC45A2, PTEN, PICALM, MOK, UBXN2B, ARIH2, DIP2C, CBR1, CCR1, PRDM13, WDR19, USP3, TRIP4, KIF5C, EPHX2, MLANA, MAN1A2,
GLUD1, CBFA2T2, NAMPT, SYCP2, CCP110, NRTN, IMMT, APOBEC1, MS4A6A, EVI2A, FZD3, DYNC2H1, TPD52, PPFIBP2, COBL, BASP1, TMCO6, SLC37A4, ARHGEF9, KCNN2, SGSM3, KHSRP, CHST10, TYR, CLK4,
KYNU, BMX, ZBTB14, SERHL2, BRINP1, KDM6A, ADCY2, PCLO, KLRB1, SETX, CSTA, NAP1L2, SLC25A13, TMEM158, ALDH4A1, SCAPER, AKAP9, DOP1A, RESF1, GMDS, GABRB1, FCN1, CCPG1, PIKFYVE, NELL1,
JMJD1C, SNCA, LYST, XAF1, PUM2, GPRC5C, CFAP45, WDFY3, N4BP2L2, SLC16A6, TAF6, CD4, SLC6A1, ICOS, PPWD1, NIPBL, CHN2, ROPN1B, SEC24B, VPS13A, SAMM50, RXRA, PLEKHA5, SPANXD, PRCP,
ZNF33B, CASP1, BMAL1, FSTL1, ZCCHC2, BLTP3B, CCNB1IP1, ABCC10, LRP2BP, PRKG2, RRAGA, ING2, FARP2, TRAPPC11, ESRRG, VNN2, CCDC81, C1orf115, SC5D, DDIT3, RPGR, TTLL1, ATP6V1E1, PARP8, TRPM1,
KCNJ16, CTNNBIP1, CA14, SUN1, DNAJC11, CD1D, C1orf159, LOC155060, DCAF8, REG1A, ST3GAL5, QPCT, AKAP13, CSNK1A1, ACTG2, RIPK4, PPARGC1A, ST3GAL6, BCL7A, ATAD2B, PPP1R7, CASD1, RNASE2, DBF4, TENM1,
ZBTB10, STK38L, SCN2A, SERTAD3, SOX10, ADNP2, POMT1, VPS35L, JAK2, NDUFA5, RNF38, SRPK2, ABCB6, LYPD3, TGFBR1, CENPM, PACSIN2, MTMR11, GM2A, PRPF18, PARP12, NINL, VPS37C, FAHD2A, NLRP2,
SCLY, ECI1, GALC, SF3B1, STX17, MTMR12, ALX1, TPCN1, RAB26, NCOA1, SFRP1, HAUS3, MRNIP, NMRK1, GRAMD1B, PPP4R3B, VIPAS39, IL17A, MACROD1, ICE2
